Organism: Homo sapiens
Source: Enrichr library L1000 Kinase and GPCR Perturbations
Set type: genes differentially expressed after knockdown, knockout, mutation or overexpression of the named gene
Resource: https://clue.io/

Up-regulated or higher (300):
AKIRIN2-AS1, CYP19A1, CNTNAP1, TIMM22, PIMREG, ERC1, PDC, TRPC5, PCDHA2, SMNDC1, CSN2, PAK5, CLASP2, TREH, RBMY2FP, ARMH3, CYSLTR1, BCO1, PIAS4, FMO4, GJA4, HDAC5, TAF7L, RPL34, SIRAL2,
CLDN11, KRTAP1-3, PDE12, EXOC6B, ZNF80, RECQL4, CEACAM8, MS4A2, CHRNB3, AZGP1, CEP164, OR7E24, ZNF518A, CNTNAP3B, TRMT44, ADAM18, MGC12488, STXBP5L, PMCH, LRRTM2, FCGR3B, MTMR8, RIGI, POLR1F, IFNA16,
CCDC82, NPHP1, RRN3P1, IL33, PLAC1, RGS6, GIPR, MYO7B, NPHS1, LOC100130354, SLC25A32, MMP25, FHL5, SMAD5-AS1, RAP1GAP, SHANK2, RPL29, CENPI, RHEB, VPS13B, FLJ20712, GNAT1, PAX3, SERPINA7, NACA2,
AVPR2, HNF4A, DHX9, HOXA10, CSF3, GPX5, MROH9, SMURF1, TMEM212, GPR45, FLJ11292, SUGP1, CYTH2, IFNA14, NPHP4, CLCN1, OR1D2, TMEM53, LOC400084, ZNF234, SLC4A10, HCG4B, SLC22A13, KLHL1, PCDHGA11,
FCGR1A, MAGEB3, ABCB9, LINC00312, USP49, GP6, EMSY, KCNK10, SLC5A4, STK38L, EPB41, TTTY2, SERPINC1, VHL, FASTKD4, YJU2B, CASR, LAMB4, DLG2, LCOR, CEP15, LINC00474, CABP2, GABRG2, RNF17,
MPC1, RAVER2, ZNF500, CST4, CACNA1G, LINC02249, TMED10, EDA, KNL1, TIGD6, HMGB1, LINC00588, MPZL1, MORC1, TAS2R14, GPATCH3, RYR2, FOXL1, SNX24, HEXA-AS1, PPY2P, LOC257152, ELL, CFAP74, ZNF639,
ADRA1A, HR44, GPR63, SPTLC3, ARFGAP1, ABITRAM, AP4E1, INTS3, SMIM2, RNASE2, PSG9, SLC35H1, LRAT, FBXO4, DDX52, SNCG, SMG6, CCDC144A, CHRNG, MAGEB4, AMH, MAPK8IP3, UCP1, SIRT2, GJA9,
ZER1, PCDHB17P, RPL15, STXBP6, GLRA3, MEGF8, NAPG, IFNA4, ECSIT, MBTPS1, OR11A1, COPS7B, SMR3A, SCIN, OR2H2, SPATA31F2P, PEX5L, CADPS, FAM224A, OR2B2, PDCD11, ST8SIA2, KRTAP4-7, ADAMTS20, PLD2,
PCDH11Y, TFDP3, STIM1, LOC220077, OAT, EFR3B, OR7E87P, RARS2, ATXN2L, ATAD3A, NRIP2, OR7C1, SLC25A5, POTEKP, TRANK1, FFAR3, APCS, COX7A1, CHRNE, SETX, ATP8B4, CADM4, UPF1, ZFP36, SLC4A5,
DEFB126, MAGEC3, LILRA1, PRPF6, RPS6KA6, TRAV8-3, CTH, ANKRD36BP2, GLRA1, PLSCR2, TPP2, CYB5R4, KIF25-AS1, CDH9, NRG2, PAX4, IMPG2, DMC1, PRKAA2, HRH4, AGBL3, MYO7A, THRA, UQCC1, NCLN,
PRKG2, PPP1R13B, GNAT2, PPARD, ZNF460, DLGAP1, MTNR1A, GLP1R, CNPY4, GPT, KIAA0408, DRD3, GTPBP10, KCNC2, USH2A, OR3A1, RNF40, MCM3AP, RASGRF1, TEX13A, ZNF277, PPP4R4, DLX4, RPE, KRT75,
OR2J2, F8, LOC202181, SIGLEC8, BPESC1, WRNIP1, ATOH1, MR1, CABP5, PGR, MMP8, ZNF384, RAB9BP1, MTHFR, DCAKD, ENTPD7, OR7A10, TMEM209, RAD21L1, PKD1, ASIC1, NDRG1, PRAMEF11, LOC100287483, ATP6V1C1

Down-regulated or lower (300):
ADM2, ALPP, AMELY, ANGEL2, ANGPT4, ANK1, ANP32A, ANXA7, APOLD1, ATXN2, AUNIP, AURKC, BABAM2, BBIP1, BBS10, BCCIP, BNIP2, BTF3, BUB1, C10orf95, C2CD5, CAPN15, CARF, CAST, CCDC134,
CCL24, CCNE2, CDH20, CDK4, CDKN1A, CDR2, CELF1, CEP135, CHAT, COBLL1, COPS8, CORT, CREB1, CRKL, CST8, CSTPP1, CTAG2, CTPS1, CYLC2, DCC, DCUN1D1, DDX23, DNMT3L, DPEP2, DRAP1,
DTNA, DUSP10, DUSP8, E2F1, EBNA1BP2, ECH1, ELAC2, ELOA2, EP400, EXOG, EXOSC9, FAM114A2, FBXO41, FBXW4, FGF6, FRAT1, FRS3, FRYL, FTSJ3, GABRQ, GALNT1, GAS2L1, GDF11, GEMIN8, GFUS,
GIT2, GJB4, GJD2, GMEB2, GNA14, GNPDA1, GOSR1, GP9, GPR19, GPR50, GRM1, GSTT4, GUCA1B, GZMM, H2AP, H2BC13, H3C11, H4C13, HIF1A, HOMER2, HOXA6, IARS2, IGFBP4, IGHG1, IGLV6-57,
IKZF2, IL1RAP, IL1RAPL2, IL36R, ILK, IRGC, KANSL3, KCNC4, KDM4A, KDSR, KEAP1, KIAA0319, KIF17, KIR3DX1, KLHDC2, KLK10, LARGE1, LBR, LIN7B, LINC01711, LINC03124, LMTK2, LOC100093698, LOC100129648, LOC100505870,
LPA, LSM2, MAFK, MAP3K3, MAPKAPK5-AS1, MED25, METTL3, MFAP3, MIA3, MIF, MINDY1, MIR622, MLLT10, MLX, MPL, MROH7, MRPL41, MTARC2, MTF2, MTRR, MTSS2, MYEF2, MYO19, MYO1B, NAALADL1,
NCR1, NFRKB, NIPBL, NPM3, NR2F6, NR6A1, NUDT3, NUP153, OMP, ONECUT1, OPTN, PACS1, PARP2, PAXIP1, PCDHB1, PCDHB11, PDCD1, PDE11A, PDE7B, PDGFB, PDHA2, PDK3, PDLIM2, PDZRN3, PEX1,
PEX26, PHAF1, PHEX, PHF20L1, PIDD1, PITPNB, PITPNM3, PLA2G2E, POLA1, POLE, POU3F4, POU6F2, PPP1R12B, PRIM2, PRKACA, PRPF18, PRPH2, PRSS21, PSMB1, PSMD1, PTCD1, PUM1, PUS7, QRICH1, RAB30,
RANBP1, RARG, RASA2, RCN1, RFC4, RGSL1, RIF1, RIPK1, RNASEH1, RNF34, RNF8, RNLS, RPIA, RPL10A, RPL23AP53, RPL3, RPL6, RPS14, RPS2, RPS6, RTEL1, RXYLT1, S100A13, S100A5, SAP18,
SBNO1, SCNN1D, SETD4, SH2D3C, SH3TC2, SLC25A22, SMARCD2, SNAPC5, SNRK, SORBS3, SOS2, SOX1, SOX14, SP1, SP110, SPATA6, SPG21, SPMAP2, SRSF1, SSH3, ST8SIA4, STRN4, STX2, SUZ12, SYNGR4,
SZRD1, TACR2, TAF1, TAF9, TBC1D1, TBX2, TECTA, TERF2IP, TGS1, THADA, TIMELESS, TM2D1, TMEM109, TMEM127, TMEM140, TNFRSF4, TOB1, TRAF5, TRIM21, TRIM23, TRMT13, TRPC2, UBE2C, UMPS, UPF3B,
UQCRH, USP1, USP6, VANGL1, VPS37A, YIF1B, ZC3H4, ZDHHC24, ZMYM4, ZNF117, ZNF223, ZNF235, ZNF236, ZNF24, ZNF273, ZNF345, ZNF408, ZNF614, ZNF668, ZNF79, ZNF814, ZNRD2, ZP2, ZSCAN32, ZZEF1

Set: RPS6KA3 knockdown 96h MCF7
